AD-30-SU93_0.1uM
Homo sapiens, Harmonizome dataset NIBR DRUG-seq U2OS MoA Box Gene Expression Profiles

Dose=0.1uM, Isoloxapine, Dopamine D2 Receptor Ligands;Dopamine D1 Receptor Ligands;Dopamine D3 Receptor Ligands;Dopamine D4 Receptor Ligands;5-HT2A Receptor Ligands targeting DRD1, DRD2, DRD3, DRD4, HTR2A (Novartis, 10381810)

Link: https://pubchem.ncbi.nlm.nih.gov/compound/10381810
Set type: drug perturbation
Association: gene-drug perturbation associations by differential expression of gene following drug perturbation
Measurement: gene expression by RNA-seq

Increased expression (7):
RPL32, MYL12B, MYL2, YWHAZ, MRPL52, PPDPF, RPS16

Decreased expression (1):
PBDC1
